HNF4A DEPLETION HUMAN GSE29084 CREEDSID GENE 118 UP
Homo sapiens, ChEA3 benchmark signatures

Content: genes that go up after a single transcription factor is knocked out, knocked down or overexpressed (GEO study)

Genes (346):
A1CF, ABCC6, ABCC6P1, ABHD12, ABHD14B, ABHD15, ABRACL, ACAD11, ADO, AIG1, AKR1D1, AKTIP, ALDH4A1, ALDH8A1, ALG3, ANAPC1, ANKRD52, ANKRD54, ANKS4B, ANXA4, ANXA5, AP1M2, APOA5, AQP11, ART4,
ASB13, ASS1, ATAD3A, ATG2A, ATG9A, ATP6V1D, BABAM2, BCL7B, BECN1, BLOC1S4, BNIP3L, BOD1, BRMS1, BST2, BTBD1, BTBD2, C1RL, CA5A, CA9, CAPNS1, CARD9, CCDC6, CCDC92, CCR6, CCS,
CDC42, CDH1, CDHR2, CDK12, CENPB, CERK, CES2, CETN2, CHMP6, CHST9, CIDEB, CIDEC, CLGN, CLIC3, CLU, COBL, COPG1, COQ10A, COQ10B, CPN2, CPPED1, CPS1, CRYAA, CRYL1, CSK,
CTBP1, CYP3A5, DBNDD1, DCPS, DGAT1, DHRS3, DIO1, DMTN, DNASE1L1, DPH3, DPP4, DR1, EHHADH, EIF2AK1, EIPR1, EMC2, EPS8L2, ERCC1, ERLIN1, ERP27, ESYT1, FAM220A, FAM229B, FAM3B, FAM85A,
FAM86B1, FBXW4, FIBP, FMR1, FNDC4, G6PD, GCDH, GFUS, GIPC2, GJB1, GLCE, GLYR1, GMPR2, GOLGB1, GPAM, GPN1, GPR35, GSDME, GSTA1, GUF1, GYS1, H3C10, HCFC1R1, HDHD3, HKDC1,
HMG20B, HOGA1, HPN, HYAL1, IDH3G, IGSF1, IL18, IMPA2, IRF3, ISM2, IVD, JOSD1, JPT1, JUP, KANK4, KDELR3, KIAA0319L, KLHL36, KRCC1, KTI12, LBX2-AS1, LCN15, LCP1, LEAP2, LGALS2,
LINC01003, LIPC, LLGL2, LOX, LRRC61, LRRN4, LSS, LYRM7, MAGED1, MAK16, MAL2, MAN2B2, METTL22, MFSD1, MFSD12, MGRN1, MISP, MLST8, MMUT, MOB2, MOGAT2, MON1A, MON1B, MOSPD3, MPND,
MPP1, MPPE1, MREG, MRPL17, MSTO1, MT1E, MT1F, MT1M, MTFR1, MTTP, MXI1, MYD88, MYH9, MYORG, NAT8, NBL1, NDUFAF3, NELFB, NETO2, NEURL2, NFKBIA, NFKBIZ, NGEF, NHERF1, NINJ1,
NOA1, NPLOC4, NPTXR, NQO2, NR2C2AP, NRBP2, NUDT21, OAZ1, OPLAH, ORAI1, ORAI3, P2RY8, PAK4, PCGF5, PCK2, PCYT1B, PDZK1, PGAM1, PHGDH, PHYH, PIGZ, PIP5K1C, PIPOX, PLA2G12B, PLAC8,
PLPP6, PLSCR3, PMM2, PPP1R16A, PPP2CA, PRAP1, PRCC, PRODH2, PRR15, PRRC1, PSENEN, PSMG1, PUSL1, QPCT, RAB5C, RABAC1, RABL2A, RBCK1, RBKS, RBP5, REEP3, REEP4, REEP6, RETREG2, RFNG,
RFX5, RGN, RGP1, RHBG, RIPK2, RNF26, RNF44, RPS6KA1, RWDD2B, SAA4, SAMHD1, SCAMP4, SCN1B, SEC16A, SELENOT, SEPHS2, SERPINA10, SERPINA6, SERPINC1, SERPIND1, SGK2, SGSH, SHQ1, SIRT7, SLC12A7,
SLC13A5, SLC16A4, SLC25A20, SLC25A43, SLC25A44, SLC2A10, SLC2A6, SLC30A10, SLC39A4, SLC41A3, SLC43A1, SLC51A, SLC5A9, SLC7A9, SMIM1, SMIM24, SNAP47, SNX15, SNX3, SNX8, SOAT2, SPATA2, SSUH2, SSX2IP, STXBP1,
SULT2A1, SUMF1, SYNC, TBC1D8B, TCTA, THEM6, TIGD2, TLCD1, TM7SF2, TMED6, TMEM11, TMEM141, TMEM150A, TMEM214, TMEM263, TMEM37, TMEM45A, TMEM64, TMEM87B, TNIP2, TNNI2, TOGARAM1, TP53, TRIM74, TSHZ1,
TSPAN1, TTLL12, TTR, UBAP2, UBD, UCP2, UGT2A3, UPK3A, USP31, VMA22, VNN1, ZBED5-AS1, ZDHHC12, ZDHHC23, ZG16B, ZHX1, ZNF542P, ZNF57, ZNRD2, ZSCAN16, ZZZ3
